# Genes Changed In The Heart Of Dox Treated FRDAkd Mice At 3 Wk GSE98790

Organism: Mus musculus
Source: Enrichr library HDSigDB Mouse 2021
Set type: gene signatures collected for Huntington's disease research
Resource: https://www.hdinhd.org/

Genes (94):
Ubap2l, Nutf2, Stx7, Cd68, Tpp2, Cycs, Apod, Ate1, Nacc2, Ctnnal1, LTO1, Idh3a, Kmt5a, Kcne1, Fam234a, Sidt2, Acvr2b, Ube3b, Tmem100, Nme5, Prkx, Cdc14b, Srl, Crls1, Hcn2,
Abhd5, Irf9, Mapk14, Rab5a, Tpcn1, Arrdc4, Ahnak, Akap7, Cd63, Nmral1, Icam1, Usp39, Rcan2, Snx4, Ccnd2, Slc31a1, Psma3, Inpp5a, Lgals3, Tef, Cryba4, Slc11a1, Hmox1, Fxn, Slc41a3,
Tnfaip2, Dpy30, Ptprs, G3bp2, Dpp8, Ghr, Nomo1, Rnf40, Gchfr, Tyrobp, Itgb3bp, Meis1, Clec4d, Vps54, Cnksr3, Cacna2d1, Slc40a1, Zdhhc7, Cog6, Rcsd1, Ulk2, Coa5, Cd300lg, Ano10, Ifit3,
Pacrg, Gclm, Gtpbp2, Gzmm, Wnk1, Dpp3, Fam76a, Pfkl, Zmiz2, Polr2j, Tbc1d10c, Kcnip2, Usp18, Gucd1, Lgals3bp, Ccser2, Pgap2, Pgm5, Mapre2

Study: GSE98790
